Organism: Homo sapiens
Source: CM4AI KOLF21J CRISPRi Gene Perturbation Atlas, Harmonizome

Up-regulated genes (248):
SLITRK5, ARHGAP40, KIF19, WNT3A, PCDHAC2, GSDMA, CELA3B, C5orf58, PRH2, VWA5B2, TEKT2, GRK4, VXN, RPRD2, PRM1, DNAJC11, PTPRQ, DHRSX, OPN4, CWF19L2, CCN5, SEPTIN12, OR2L2, GYPB, SIX6,
KCNH3, SLC5A8, CYP26A1, RCL1, MB, ALDH3B1, KLK5, PAGE4, TRPV5, DALRD3, MRLN, PTPN22, ELOVL3, LPO, PROC, CXorf65, AKAP13, USP26, AHR, ABHD15, RAMP3, RUNX3, PDZD4, MS4A13, EMSY,
CT55, GPC3, GPRC6A, MAML3, USH2A, ATP6V1H, LMO2, ACER1, CDH19, ISLR, USP21, LGALS2, SLC36A2, NOTO, GFRAL, FGL1, CRYGN, TMIGD3, TFAP2E, CLDN9, ACOX2, ATXN1, PPP1R3A, DEFB134, POLR2J2,
BSND, ATP1B4, KCNK2, CPB1, GRXCR2, TMEM238L, ATRAID, P2RX1, BRAP, CFD, EFCAB12, PPP1R18, CEP170, OR10A4, TTC9B, GPA33, ZMPSTE24, CFAP206, CEP85, OR9H1, KCNE2, MOB3C, POU2AF1, FBLN5, ATP5MGL,
STMND1, GNGT2, ADAM12, ARHGDIG, MUC22, TMEM139, CFAP184, CELF3, SAP25, LONRF3, SHOX2, FIMP1, CIITA, ZMYND11, KYNU, PARVG, PCDH11X, MROH5, ATP13A5, HBG1, LRIG2, CD34, OR52H1, PNLIPRP1, GOLGA6B,
FOXE3, QNG1, DYDC1, SEZ6, RAG1, ARL5C, CSF1, CDKN2B, ZMYND10, HSPA1L, SLC37A2, MYL7, SLAIN1, OSGIN1, TAS2R13, ETV7, SH3TC2, HJURP, TMEM178B, TBC1D26, RAD51AP2, CTSW, NME5, SMARCD3, REG1A,
FGFR2, CYSRT1, ITIH2, CHD7, IPPK, GPR12, SRD5A2, SLC22A13, SLC6A17, CCDC170, OR56B2, GALNT9, NAIF1, MYBPC1, CMTM2, ASB12, TMEM176B, PHOSPHO1, CTXND1, EPN3, OR2A12, RGS13, EVI5, IFNAR2, DMRTC1B,
ZNF98, GPR52, C6orf58, DIPK1C, GOLGA8H, DHH, PRSS27, ARFGAP2, MASP2, DYNLRB2, TEX48, SCN10A, IL31RA, LAP3, LRRC24, NR0B1, OR9Q1, WNT4, NDUFB8, RTN4RL1, GABRQ, BLNK, GCM1, ZNF324B, SERPINC1,
TMEM44, CD300LF, RAB9A, NEO1, BAIAP2L1, HPGDS, SYT5, SPACDR, CRYAB, UCN, NMBR, TPPP2, FYCO1, ANGPT2, ZNF518A, PLD1, POU2F3, NEURL2, RXFP1, KLK14, C1orf185, FGF7, DYNAP, FNDC8, THEM5,
IMPG2, HMCN1, HSPA14, SFTPB, IL10, KCND1, HLA-DOB, KIAA0319L, SPOCK2, A3GALT2, SLC25A41, IFNGR2, LMOD3, FOXA2, PIEZO2, COX7A1, SERPINB3, CFAP65, AKT1, GLIPR1L2, ERO1B, GAD1, PRR15L

Silenced gene: RCBTB2
